# ZSCAN5C

Organism: Homo sapiens
Source: CM4AI KOLF21J CRISPRi Gene Perturbation Atlas, Harmonizome

Up-regulated genes (245):
C1orf174, CLIP4, DLK2, PPP1R3A, MOB1B, LOC102724877, ORM2, UAP1, HLF, HNRNPM, CYP2C19, C7orf33, TCHH, CCN1, GCNT3, DALRD3, EFCAB3, VXN, CXorf58, TF, HTR2A, EZHIP, NOP56, NFIB, UTS2,
SLC22A10, VSIR, GNLY, SCARA5, RFX6, LTA, ADRB3, ESYT1, TEX101, PROP1, CENPI, ASCL2, IL26, C22orf39, OR52A5, PPP1R14C, CD28, KCNK9, ASPA, OR2J3, DND1, TXNL4B, TM4SF20, DLK1, HES7,
JAKMIP3, SLC28A1, HSPB1, CAPN14, FOXN4, SRSF8, SP6, PRDM6, OR2J2, SLC38A10, CHRM2, MISP, CD27, OTUD6B, HPDL, MRAP2, ZNF550, C9, SYCE2, CPA2, ZNG1B, SPATA31E1, HEATR3, ODF4, ERMAP,
CCDC110, HKDC1, ZC3H11D, GPR179, FRG2C, S100P, MTARC2, FAM161B, PRRX1, IL25, CACNG1, CCR6, CEACAM21, GPR119, MPIG6B, DCBLD2, THEMIS, UROC1, IL36G, PWWP3A, VCX3B, CCDC17, CLEC6A, ITGA8, RAPGEFL1,
HTR4, GAA, GAD2, SLC51B, KCNK16, F12, ZNF652, ALOX15, SOCS6, IL10RA, TBC1D28, EQTN, MAGEB6, KLF13, TMEM217, NLRP5, RNF224, NOXA1, GLRA3, MAPK11, ISLR, PCDHB13, CDH17, DMRT1, CATSPER1,
SIGLEC11, H3-3A, IMPG1, TDRD10, MED7, HSPB9, IL2RG, OR2A25, PLCH2, H2BC6, HIC1, COL6A5, ARSF, NHLRC1, PLA2G4D, MROH2B, ENTHD1, CPB1, AIPL1, CD8A, KMO, PLPP4, FAM9B, OR2D3, SHE,
TMED6, GPR141, AADACL3, PTTG2, ICAM5, MYOZ1, C11orf91, SIRAL1, ROM1, FMO2, HIGD1C, GOLGA8R, CD68, LMBRD2, CLEC18C, GRAP, TMC2, RDH8, SLC5A1, GOLGA6C, GDPD4, GPHRA, GBP4, TSR1, GPR37L1,
FUS, ACTR2, EGLN3, TBX20, TMEM154, CTXN2, FZD1, MACF1, TBX15, ITPA, RNF227, BSND, MYOM2, NHERF4, CYSRT1, CHAD, LYZ, RSPH10B, BHLHA9, SMIM40, ZBED6, ANKRD30B, FOXI3, TMEM229A, DLX1,
G6PC1, SLC10A6, FHL3, PDYN, TLR1, C1orf146, CTXND1, MCL1, KIAA1586, GMPPB, IZUMO3, CPLX4, ZNF556, NRGN, CD34, FRK, HRCT1, FXYD3, KCNJ15, GNG5B, GART, RHEX, SLC25A45, LARP7, CLDN22,
PLB1, RAB11FIP1, NPB, ELAVL3, TMPRSS7, STOX1, MYBPC3, RHCG, SCGN, NDUFA13, TGM1, ARHGEF16, GARIN6, TTLL8, SPRR2A, CCDC28B, BDKRB1, LCNL1, HTD2, IPO13
